# CPC014 PC3 6H-hy-10518-10.0

Organism: Homo sapiens
Source: Enrichr library LINCS L1000 Chem Pert
Set type: genes differentially expressed after treatment with a drug or compound
Resource: https://clue.io/

Up-regulated or higher (130):
- DYRK2 (dual specificity tyrosine phosphorylation regulated kinase 2)
- ASB4 (ankyrin repeat and SOCS box containing 4)
- CBFA2T2 (CBFA2/RUNX1 partner transcriptional co-repressor 2)
- PPFIA1 (PPFI scaffold protein A1)
- COPS8 (COP9 signalosome subunit 8)
- NALF2 (NALCN channel auxiliary factor 2)
- PGRMC1 (progesterone receptor membrane component 1)
- DPYSL4 (dihydropyrimidinase like 4)
- CPNE6 (copine 6)
- KIF17 (kinesin family member 17)
- PRKCI (protein kinase C iota)
- TMEM230 (transmembrane protein 230)
- TMT1A (thiol methyltransferase 1A)
- CEP97 (centrosomal protein 97)
- NOTCH2 (notch receptor 2)
- EBF2 (EBF transcription factor 2)
- HUS1 (HUS1 checkpoint clamp component)
- LILRB3 (leukocyte immunoglobulin like receptor B3)
- CLU (clusterin)
- WSB1 (WD repeat and SOCS box containing 1)
- MAP3K3 (mitogen-activated protein kinase kinase kinase 3)
- CCNC (cyclin C)
- MTA2 (metastasis associated 1 family member 2)
- TSPAN6 (tetraspanin 6)
- MIA2 (MIA SH3 domain ER export factor 2)
- BMP8A (bone morphogenetic protein 8a)
- CPA2 (carboxypeptidase A2)
- DPF2 (double PHD fingers 2)
- CCDC59 (coiled-coil domain containing 59)
- OSM (oncostatin M)
- GINS3 (GINS complex subunit 3)
- RTN3 (reticulon 3)
- KCNMA1 (potassium calcium-activated channel subfamily M alpha 1)
- AMDHD2 (amidohydrolase domain containing 2)
- F3 (coagulation factor III, tissue factor)
- CHML (CHM like Rab escort protein)
- APMAP (adipocyte plasma membrane associated protein)
- IL22RA1 (interleukin 22 receptor subunit alpha 1)
- FAM234B (family with sequence similarity 234 member B)
- CENPN (centromere protein N)
- IER3IP1 (immediate early response 3 interacting protein 1)
- C11orf71 (chromosome 11 open reading frame 71)
- TAF4 (TATA-box binding protein associated factor 4)
- NOX4 (NADPH oxidase 4)
- VAMP2 (vesicle associated membrane protein 2)
- DDX28 (DEAD-box helicase 28)
- TRAM2 (translocation associated membrane protein 2)
- CAPZA2 (capping actin protein of muscle Z-line subunit alpha 2)
- CAPN9 (calpain 9)
- CCND2 (cyclin D2)
- ITGA2B (integrin subunit alpha 2b)
- LHCGR (luteinizing hormone/choriogonadotropin receptor)
- JAK1 (Janus kinase 1)
- HAVCR1 (hepatitis A virus cellular receptor 1)
- KCNK15 (potassium two pore domain channel subfamily K member 15)
- FTSJ1 (FtsJ RNA 2'-O-methyltransferase 1)
- ENPP1 (ectonucleotide pyrophosphatase/phosphodiesterase 1)
- GNG5 (G protein subunit gamma 5)
- CHCHD7 (coiled-coil-helix-coiled-coil-helix domain containing 7)
- COX7C (cytochrome c oxidase subunit 7C)
- DNPH1 (2'-deoxynucleoside 5'-phosphate N-hydrolase 1)
- PVR (PVR cell adhesion molecule)
- CEP68 (centrosomal protein 68)
- SYNRG (synergin gamma)
- TAF1A (TATA-box binding protein associated factor, RNA polymerase I subunit A)
- ANKRD12 (ankyrin repeat domain 12)
- COPS7B (COP9 signalosome subunit 7B)
- NR2E3 (nuclear receptor subfamily 2 group E member 3)
- ZKSCAN4 (zinc finger with KRAB and SCAN domains 4)
- TM4SF1 (transmembrane 4 L six family member 1)
- IL6ST (interleukin 6 cytokine family signal transducer)
- NTRK3 (neurotrophic receptor tyrosine kinase 3)
- KNOP1 (lysine rich nucleolar protein 1)
- LAMB4 (laminin subunit beta 4)
- ACSL5 (acyl-CoA synthetase long chain family member 5)
- TCF12 (transcription factor 12)
- MIS18A (MIS18 kinetochore protein A)
- LUM (lumican)
- BMP3 (bone morphogenetic protein 3)
- VPS26C (VPS26 endosomal protein sorting factor C)
- TMEM156 (transmembrane protein 156)
- DTNA (dystrobrevin alpha)
- ENSA (endosulfine alpha)
- NR4A3 (nuclear receptor subfamily 4 group A member 3)
- KCNQ2 (potassium voltage-gated channel subfamily Q member 2)
- PRCP (prolylcarboxypeptidase)
- PROM1 (prominin 1)
- ITGA5 (integrin subunit alpha 5)
- LOX (lysyl oxidase)
- ITGA6 (integrin subunit alpha 6)
- CLCNKB (chloride voltage-gated channel Kb)
- NSUN6 (NOP2/Sun RNA methyltransferase 6)
- APOOL (apolipoprotein O like)
- TG (thyroglobulin)
- NHLRC2 (NHL repeat containing 2)
- ARHGEF18 (Rho/Rac guanine nucleotide exchange factor 18)
- EP300 (EP300 lysine acetyltransferase)
- L1CAM (L1 cell adhesion molecule)
- CD81 (CD81 molecule)
- JUN (Jun proto-oncogene, AP-1 transcription factor subunit)
- NOS2 (nitric oxide synthase 2)
- RAD50 (RAD50 double strand break repair protein)
- TBC1D1 (TBC1 domain family member 1)
- HNRNPA3 (heterogeneous nuclear ribonucleoprotein A3)
- CLN3 (CLN3 lysosomal/endosomal transmembrane protein, battenin)
- NRF1 (nuclear respiratory factor 1)
- ITGB4 (integrin subunit beta 4)
- RENBP (renin binding protein)
- KRT34 (keratin 34)
- ZNF83 (zinc finger protein 83)
- CDC14B (cell division cycle 14B)
- HLA-DRA (major histocompatibility complex, class II, DR alpha)
- FBXL12 (F-box and leucine rich repeat protein 12)
- KLHL20 (kelch like family member 20)
- DKFZP434A062 (uncharacterized LOC26102)
- CD24 (CD24 molecule)
- ICAM2 (intercellular adhesion molecule 2)
- KRT5 (keratin 5)
- HUNK (hormonally up-regulated Neu-associated kinase)
- PNLIPRP2 (pancreatic lipase related protein 2 (gene/pseudogene))
- PKLR (pyruvate kinase L/R)
- MAP2K7 (mitogen-activated protein kinase kinase 7)
- OR10J1 (olfactory receptor family 10 subfamily J member 1)
- TAPBPL (TAP binding protein like)
- CASKIN2 (CASK interacting protein 2)
- GTF2E2 (general transcription factor IIE subunit 2)
- ZNF329 (zinc finger protein 329)
- DECR2 (2,4-dienoyl-CoA reductase 2)
- ALMS1 (ALMS1 centrosome and basal body associated protein)
- CYP1A2 (cytochrome P450 family 1 subfamily A member 2)

Down-regulated or lower (121):
HSF1, EGFR, GAP43, NTRK2, FAM13A, GOSR2, BCAM, ASB1, BABAM2, AP3S2, CASP3, CYP3A7, EPHA3, DTNB, ZNF451, LPGAT1, EID1, C5, CDC42BPA, CFLAR, ENOX2, ARF4, ARID3B, OSGIN1, FOXP3,
LSM14A, AGAP2, RFX5, SPR, FHL1, DAP, RXYLT1, BBS4, CX3CR1, HELZ, NOSIP, PSME2, GYS1, CD84, IPO13, SLC35A1, CYP3A43, JPT2, EPB41L2, CDK6, BRCA2, CAB39, NUP93, ATP8B3, FAM149A,
DEPDC5, PSPH, ARHGAP26, ARHGAP35, BMP7, EIF5B, COL10A1, CHRNG, CLXN, CHIC2, CCNT2, INTS3, PSMA7, GSK3A, ACTB, CROCCP2, PCM1, GOLGA2, BLOC1S1, CASP10, ADIPOR2, FDFT1, KLHL21, ARHGAP44, DMAC2L,
RUVBL1, AMACR, SMIM2, CROCC, CTDSPL, CCN2, HROB, EDNRB, ACTL8, SGCB, PSMD2, CAPZB, CREBBP, ZNF586, BNIP3L, CALCA, HESX1, SKIC2, HFE, S100A13, NMT1, ATG12, ACRV1, HNRNPH2, DNM1,
ANGPTL2, FBXO11, CYLC1, EIF4EBP2, DNAJA3, APOBEC3G, FOXG1, EPB41L1, EDAR, LSR, SNX13, BHLHE40, CAPNS1, LYRM1, CXCR4, CENPM, IGHM, RHOV, RBM6, TFDP1, DDX10
